CRCGN015_HEPG2_48H:F13
Homo sapiens, Harmonizome dataset Carcinogenome Chemical Perturbation Carcinogenicity Signatures

benzoic acid, sodium 101.47 um perturbation at 48 h in HEPG2 (Carcinogenome)

Set type: small molecule perturbation
Association: gene-small molecule perturbation associations by differential expression of gene following small molecule perturbation
Measurement: gene expression by L1000 assay

Increased expression (6):
- MOK (MOK protein kinase)
- FZD7 (frizzled class receptor 7)
- NNT (nicotinamide nucleotide transhydrogenase)
- XPNPEP1 (X-prolyl aminopeptidase 1)
- CD40 (CD40 molecule)
- DDR2 (discoidin domain receptor tyrosine kinase 2)

Decreased expression (7):
- SNX7 (sorting nexin 7)
- S100P (S100 calcium binding protein P)
- PRR7 (proline rich 7, synaptic)
- MT1X (metallothionein 1X)
- TIMELESS (timeless circadian regulator)
- NR2F6 (nuclear receptor subfamily 2 group F member 6)
- ABL1 (ABL proto-oncogene 1, non-receptor tyrosine kinase)
